Organism: Homo sapiens
Source: Harmonizome dataset CM4AI KOLF21J CRISPRi Gene Perturbation Atlas
Set type: gene perturbation
Association: gene-gene perturbation associations by differential expression of gene A following perturbation of gene B
Measurement: gene expression by RNA-seq

Increased expression (218):
ANGPT1, CRHBP, TNFAIP6, TMEM86A, WDR93, GABRA2, NUTM2G, HBA1, MYOT, NRIP2, KCNJ8, GAPDHS, AKR1D1, PEBP4, C1orf116, SLC4A10, STKLD1, GTF2H2C, H4C13, NSG2, CITED1, ERAS, ALDH1L1, HLA-DPA1, PCDHB1,
ASGR2, PON1, CYP27B1, OVCH1, ABCG5, MYT1L, UPK3A, C2orf78, EGFLAM, CARD18, SLC37A2, WDR87, RSPH6A, ZNF467, TMEM151A, SUSD2, C2orf80, TMEM79, KHDC3L, FSD2, TNFSF13, CD68, MAGED4, LGR5, TREML1,
HLA-DRB5, ADH1A, NFAM1, BMP8B, FAM216B, NEU4, SH2D6, PIGZ, DEFB109B, TRAPPC3L, GPR34, SPRR2F, LMNTD1, WDR64, MIOX, TSPAN8, PCP4L1, GCSAM, ROPN1L, BGN, LOC124904542, GREP1, CCDC188, CATSPERZ, AJM1,
EEF1AKMT3, CCDC9B, GPAT3, EXOC1L, TBC1D9, GDF6, TAS1R1, PTPRH, ACTL8, SPMIP9, HHEX, KRTDAP, SLC22A11, ANGPT4, TAS2R3, C7orf78, STAR, GOLGA6L4, S100B, SPDYC, PIWIL3, CCDC121, TBX3, HSPB6, PDE1B,
CXCL16, OR2AT4, KLHL34, AIPL1, CCDC154, KCTD21, CGB2, CRHR1, WNT7A, LYL1, KCNN4, TEKT5, PPP1R14C, SLC22A24, NPFFR1, LAIR1, WFDC1, LRRC43, KCNK7, ERICH6, RAD21L1, LCT, ADGRA1, HHATL, CXCR6,
NOX1, DCDC2B, SVOP, RIN1, KCNA3, ACSS1, EOMES, TTC22, TMEM255A, ZNF835, GOLGA8H, CFI, POU4F1, MSMP, HMGB4, EXT2, ITGB3, ZGLP1, KLHDC1, SMIM17, ATP10B, DAW1, PGR, UBXN10, ART1,
ZFP36, SPDEF, ECM1, ZC2HC1B, NAP1L4, ACKR1, PRRX1, FADS6, APOA1, TRPM2, CLEC2B, ZNF319, TGM1, MMP12, CHRDL2, AOC1, LPO, TOPAZ1, PRSS55, SERPIND1, P2RX7, GRAPL, PNLDC1, LRRC32, PCDHGB1,
RRH, TNFSF9, SPAG6, FCN3, PANO1, CCDC158, ZNF679, ZNF804A, MAGEB17, CA4, UBXN2B, SGTA, ARSI, ARL11, KICS2, NGEF, SCARF1, PMM1, DNAJC7, BBS5, ZNF750, DNAJC21, ANKAR, ORMDL3, ZNF286A,
RILP, COL16A1, ELP5, MCEE, SPG11, LLPH, PLEKHA3, CCND3, ADPGK, C5orf24, SASH1, PEX3, POLN, AP1M1, BDH2, MARCHF7, URB1, CDK5RAP2

Decreased expression (112):
HCN3, SLC9A8, BCL2L11, ATAD3C, DCX, ZSCAN31, NEURL1, SULT1A2, C2orf72, HYDIN, AVP, HMGB1, UPP2, NCCRP1, SNAI2, FXYD2, VWC2L, SELENOV, ZNF404, CASR, THEM6, TMEM121, ZNF343, GNAT2, ZNF70,
BCAN, LECT2, OR2A12, CATSPER4, SAXO4, LTC4S, CAMK1, CSRP1, GPR162, SIK1, IGFL4, C11orf52, DGAT2, PCDHGA1, NAT2, RIBC2, PABPC4L, PKHD1L1, ADGRD1, CD200R1, SLC1A2, ITGB7, ITGA10, BEAN1, GLIPR1,
AGRN, GABRP, DES, PLA2G4B, SPDYE10, SHISAL1, ILF3, CD37, ZC3HAV1L, TICAM2, CDC42BPG, DGKA, DOCK11, CDC42SE2, ERCC6L, BRCA1, ZNF302, B3GALNT2, RRP7A, DUSP23, ZNF470, MMGT1, AOAH, CCDC93, NANP,
CYP51A1, MAU2, THAP9, G2E3, CAPN15, GBGT1, ENSA, RRM2, HERC6, DENND1C, MPP1, SLC4A8, GCFC2, RPS26, CUX1, CRPPA, RASSF8, PKN1, ARL1, BCL2L14, TOR2A, OGDH, RGS14, FGGY, FZR1,
SIRT5, ELOF1, RWDD4, PABIR3, UBP1, ZNF415, SHQ1, BTBD7, CCDC43, RNF38, PJVK, GMEB2

Gene list: UPF3B
UPF3 regulator of nonsense transcripts homolog B (yeast). This gene encodes a protein that is part of a post-splicing multiprotein complex involved in both mRNA nuclear export and mRNA surveillance. The encoded protein is one of two functional homologs to yeast Upf3p. mRNA surveillance detects exported mRNAs with truncated open reading frames and initiates nonsense-mediated mRNA decay (NMD). When translation ends upstream from the last exon-exon junction, this triggers NMD to degrade mRNAs containing premature stop codons. This protein binds to the mRNA and remains bound after nuclear export, acting as a nucleocytoplasmic shuttling protein. It forms with Y14 a complex that binds specifically 20 nt upstream of exon-exon junctions. This gene is located on the long arm of chromosome X. Two splice variants encoding different isoforms have been found for this gene. [provided by RefSeq, Jul 2008] (NCBI Entrez Gene Database, 65109)
